Organism: Homo sapiens
Source: Enrichr library LINCS L1000 Chem Pert
Set type: genes differentially expressed after treatment with a drug or compound
Resource: https://clue.io/

Up-regulated or higher (83):
AAMDC, SNCA, ALMS1, PPARG, PTMA, RFC2, HUS1, LOC145678, DBH, CACNB2, EMX1, ERAP1, PRKAG2, IKBKB, EPOR, CDH3, SEC63, ARHGEF10, DICER1, IGHM, IKZF1, ATRAID, ARID4B, SKIC2, HDAC6,
CEP76, ARID5A, IFT122, NEUROG3, HOMER2, INF2, ALG12, CDC42EP4, TBC1D1, CCL25, UBR7, ITGA8, ATP2B1, APBA1, ARHGEF3, HLF, FRMPD1, UBQLN2, C1orf35, IFI44L, FAM149B1, CACNA1D, ATP6V0E1, ARHGAP28, ADM,
CYLD, PAX4, ITFG2, SOS2, PATJ, ASRGL1, SLC5A6, ACTG1, WASHC3, FBXO9, ASB4, HUNK, ABI2, CPD, TXNRD1, CA4, CYP51A1, NPAS2, CYP3A43, DDX31, ADH5, ADCY2, NPRL3, CMAS, COL4A3,
ID2, SH3BP5, TRIM13, CDC40, NPC1, COL8A2, TATDN2, JUN

Down-regulated or lower (78):
RPAP1, EFCAB11, NTRK2, CD320, BCAP29, CRK, CCT8L2, POP4, CYP1A1, GRM1, APPBP2, PRB1, ELMO1, DHRS2, H2AZ2, DEGS1, GINS2, DYRK1B, PLEKHJ1, CALU, TMEM109, ABCG1, GPRASP3, OR10J1, CACNB1,
CASP10, CDKN1C, CRISP3, CAPN1, CRB1, ADCK2, ATG3, BCAT1, BLOC1S1, TFDP1, DUSP7, CALCB, ASCL1, NR2E1, GABRA4, CCNL2, CD53, EED, GLRX, FH, CD81, EGFR, APAF1, BLNK, ACO2,
NR2C2, NOC2L, GRWD1, TIMM17B, EPAS1, CST5, ADAMTS7, STAT5B, FMO2, ASS1, ABHD2, ADGRB1, CIB2, ANO1, CD55, ALPL, HESX1, BAHD1, DHRS12, PUM2, BABAM2, ADAM3A, RPL39L, ACSL5, DRD1,
EHD1, EIF1AX, DNAJC4

Set: CPC006 A549 24H-BRD-K64642496-40.0
